Organism: Homo sapiens
Source: Enrichr library Table Mining of CRISPR Studies
Set type: hits from tables of published CRISPR screens

Genes (17):
- TXNRD3 (thioredoxin reductase 3)
- SOD2 (superoxide dismutase 2)
- GPX8 (glutathione peroxidase 8 (putative))
- PRDX5 (peroxiredoxin 5)
- PRDX1 (peroxiredoxin 1)
- TXN2 (thioredoxin 2)
- PRDX6 (peroxiredoxin 6)
- PRDX4 (peroxiredoxin 4)
- GLRX2 (glutaredoxin 2)
- SOD1 (superoxide dismutase 1)
- GSR (glutathione-disulfide reductase)
- PRDX3 (peroxiredoxin 3)
- PRDX2 (peroxiredoxin 2)
- GLRX5 (glutaredoxin 5)
- GPX7 (glutathione peroxidase 7)
- TXN (thioredoxin)
- GLRX3 (glutaredoxin 3)

Set: Rerio redox machinery danio development, PMC6262372 (Table1)
Study: PMC6262372
